MCF7 IOX2 100NM 24H
Homo sapiens, Enrichr library Sciplex Drug Perturbation Signatures 2025

Set type: genes differentially expressed after treatment with a drug or compound
Resource: https://jaspar.elixir.no/

Up-regulated or higher (499):
AAGAB, ABHD11, ABI2, ABL1, ABTB2, ACTG1, ACTR2, ADGRG6, ADRM1, AGR2, AHNAK, ALDH18A1, ANAPC16, ANKRD40, ANXA2, AP2S1, AP3B1, APP, APPL2, APTX, ARHGDIA, ARID1A, ARL15, ARNT2, ARRDC1,
ARSD, ARSG, ASS1, ASTN2, ATG13, ATIC, ATP11B, ATP1A4, ATP1B1, ATP2B1, ATP6AP1, ATP6V0B, ATP6V0D1, ATP9A, ATXN1, ATXN2, ATXN7, ATXN7L1, AVL9, BANP, BASP1, BLVRB, BMP7, BTBD10, CA12,
CA4, CACNG4, CALR, CCNI, CD63, CD9, CDH18, CEMIP2, CERS2, CERS4, CERS6, CHD4, CHSY1, CKAP5, CKS2, CLASP2, CLDN3, CLDN4, CLEC16A, CLIP1, CMYA5, CNIH1, CNKSR3, CNPY2, COA1,
COBL, COG7, COL12A1, COL4A5, COL5A1, CPNE3, CRY1, CSNK1A1, CST3, CSTF1, CTSA, CTSD, CUTA, CYRIB, DDX17, DIAPH2, DIP2C, DLG1, DLG5, DLGAP4, DNAJB6, DOK7, DSTN, DTNA, ECHDC1,
EEF2, EGR3, EIF2AK1, EIF2AK3, EIF4B, EIF5, ELOVL6, EMC3, EMP2, ENO1, ENPP1, ENSA, EP300, EPHA6, EPS8, EPS8L2, ERBB3, ERC2, ERGIC1, ERRFI1, ESYT2, ETFA, FAF2, FAU, FBXL20,
FBXO34, FGF12, FKBP4, FNBP1, FNDC3A, FOSL2, FXYD3, FYCO1, FZR1, GATA3, GATC, GDNF, GIPC1, GLG1, GLYR1, GNA14, GNB1, GNGT1, GPRC5A, GREB1, GRN, GSPT1, GYG1, H2AC6, H2BC8,
H3C4, H4C8, HACD2, HIF1A, HIPK2, HRNR, HS6ST3, HSF1, HSPA5, HSPA8, HSPB1, HYOU1, IER2, IFI6, IGF1R, IGFBP5, IMMP2L, INSR, INTS2, INTS6, IP6K1, IQGAP1, IRF2BPL, IRS1, ITPKC,
JAK1, JAK2, JPT1, JTB, KANSL1, KAZN, KDM2B, KDM5B, KDM6A, KHDC4, KIAA0319L, KIAA1217, KLHL8, KMT2A, KRT8, LAMP2, LAPTM4A, LARGE1, LARP4B, LCORL, LDLR, LEPROT, LGALS3, LGALS3BP, LITAF,
LLPH, LMNA, LOC102724023, LOC112694756, LRBA, LRCH3, LRP10, LRP1B, LSG1, LSR, LTAP1, LY6E, MAN2B1, MAP2K2, MAP3K1, MAP3K2, MAP4, MAPK10, MAST2, MAVS, MB21D2, MBTPS1, MED13, MEGF9, METRN,
METTL15, METTL2A, MGAT4A, MICA, MICU2, MIDEAS, MIPOL1, MMAB, MNAT1, MORF4L1, MRPL13, MTCH2, MXD4, MYH14, MYH9, MYL12A, MYOF, NAA15, NAV1, NCAPG2, NCOA2, NEDD9, NFATC2, NFIB, NIPAL1,
NPEPPS, NRIP1, NRP1, NSMCE2, NT5DC3, NUSAP1, OS9, OSBPL10, OSBPL1A, OSBPL5, OSGIN2, PAAF1, PABPC1, PAPSS2, PARD6B, PARK7, PATJ, PAWR, PBRM1, PCED1B, PCLO, PCNX2, PCSK6, PDAP1, PDIA6,
PDXK, PDZRN3, PER2, PERP, PFKP, PHGDH, PHPT1, PHTF2, PIGT, PIGU, PIP5K1A, PLCB4, PODXL, POLG2, POTEF, POU2F1, PPFIA1, PPP1CB, PPP1R13B, PPP1R13L, PRDX1, PRDX3, PRDX5, PRKCH, PRKCI,
PRKCSH, PRPF6, PRR11, PRR14L, PSMA5, PSMB5, PSMD5, PSMD6, PSMF1, PTK2, PTK7, PTMS, PTPN12, PTPN2, PTPRA, PTPRF, PTPRN2, QPCTL, RAB10, RAB14, RAB27A, RAB31, RAB3D, RACK1, RAI1,
RALGPS2, RAPGEF1, RASSF3, RBM15, RBM47, RBM4B, RBMS1, RHOA, RNF149, RNF19A, RNF24, RNF4, RNPS1, ROCK1, ROCK2, RPL10A, RPL11, RPL13A, RPL15, RPL18, RPL23, RPL23A, RPL27, RPL28, RPL30,
RPL31, RPL35A, RPL37, RPL37A, RPL4, RPL7, RPL7A, RPL8, RPLP0, RPLP1, RPLP2, RPS11, RPS12, RPS16, RPS17, RPS18, RPS2, RPS23, RPS25, RPS27, RPS29, RPS3, RPS4X, RPS5, RPS6KA2,
RPSA, RRP1B, RTCB, S100A11, S100A14, SACK1B, SAMD8, SAPCD2, SCD, SDC4, SDK1, SEC16A, SEPHS2, SERINC5, SESN1, SETD5, SETDB1, SF1, SF3B1, SFXN2, SHANK2, SHARPIN, SHQ1, SIL1, SIPA1L2,
SLC1A5, SLC24A3, SLC25A25, SLC25A29, SLC25A33, SLC25A43, SLC25A5, SLC35D4, SLC35E1, SLC38A1, SLC38A2, SLC39A1, SLC43A2, SLC7A2, SLC9D1, SLCO3A1, SMC5, SMIM14, SNRPB, SPAG9, SPATS2L, SPIRE1, SPRING1, SQSTM1, SREBF2,
SRRM2, ST6GALNAC2, STAT3, STC2, STK38, STYXL1, SULF2, SYNCRIP, SYTL2, TADA3, TAF13, TAF15, TAOK1, TAOK3, TAPBP, TATDN1, TBK1, TC2N, TCF12, TFF3, TIMMDC1, TM7SF2, TMBIM6, TMEM134, TMEM164,
TMPRSS4, TNRC18, TNRC6B, TOP6BL, TOR1B, TPBG, TPD52, TPM1, TPM4, TPT1, TRIM33, TSPAN15, TUFT1, UBE2H, UBE2R2, UBE4A, UGDH, UNK, USO1, UTRN, VAPB, VAV3, VCL, VDAC2, VGLL4,
VHL, VMP1, VPS72, VTI1A, WASL, WDR26, WWC3, WWP1, YEATS2, YPEL3, YTHDF1, YWHAE, YWHAZ, ZHX3, ZMYM2, ZMYM4, ZMYM5, ZMYND8, ZNF43, ZNF430, ZNF721, ZNF804B, ZNF91, ZNRF1

Down-regulated or lower (496):
STXBP5, RFWD3, TPST1, COX7C, HNRNPU, TRA2A, YME1L1, CELSR2, CLTC, PHF20L1, RUNX1, SLC19A1, DCBLD2, GPR137C, MCU, COPE, PCMT1, WDR37, THSD4, CIZ1, EXOC4, WDR70, TGFB2, PMM2, SNX24,
EHBP1, WIPF1, SLF2, FKBP5, PPP6R3, NDUFA13, DDX3X, DIP2A, PDS5A, NOTCH3, MBOAT7, PARG, CYBA, AKAP9, XPOT, KIF23, EEF1A2, PARP6, BCAS4, ADAR, HIBCH, NUP210, AKAP1, DDR1, TCERG1,
CCND1, SOD2, XPNPEP3, ZNF217, EHMT1, ZC3HAV1, PLCB1, MCM8, RC3H1, SREBF1, KCTD3, ADCY1, FAM168A, PTPRK, SIPA1L3, SMIM44, ZXDC, THADA, PARD3, ZNF680, H2BC5, PTGES3, LEMD3, GALK2, DAAM1,
WASF2, ESR1, ZNF292, TNPO2, PISD, SNX1, SIPA1L1, TSC1, FGD4, NPLOC4, RABL6, MAP3K3, NASP, MACROH2A1, NFATC3, EAPP, ICA1, NCAM2, SLC25A24, FBXL18, TXNDC11, MFSD11, WWOX, NPRL3, HSP90AB1,
COX6B1, PRKRIP1, SBNO1, EIF3A, FUS, ITPRID2, BABAM2, RNF138, LNPK, DDX42, RAB22A, SUPT16H, TANC2, SYNPO2, FNBP1L, CHD1L, JARID2, TAF3, CHD1, ACTN1, DNAJB14, TESK2, ZFHX3, LARP4, VPS13A,
LMAN2, FNDC3B, PDIA3, PUM2, FRS2, GPD2, EIF4A3, NFATC2IP, TRIM27, AP2M1, CTNND2, WDHD1, ARL6IP6, TCAF1, ZHX2, GNAS, SYNE2, UTP20, LETMD1, RERE, CYB561, PHF14, RPRD2, NSD1, MACROD1,
RAD51B, SUCLG2, FAF1, TCTN3, ARHGAP11B, NVL, NPAS3, KMT2C, DGKH, ZNFX1, NOP56, PIEZO1, FARS2, LETM1, EP400, HIP1, IGSF1, BLTP3B, GRHL2, TUBA1B, YTHDC2, KPNB1, GTF3C1, TLK2, GOLGB1,
DOCK1, FRYL, AREG, HS3ST3A1, CDC14A, BTBD9, TBL1XR1, USP25, USP48, DDX5, RSF1, CSDE1, CLSPN, CYTH1, TOMM40, ZNF462, HELZ2, MCUR1, LNX1, RAD21, GSE1, PPM1L, RNGTT, PACS1, PMS2,
GPC6, PFN1, GPATCH8, PRRC2C, ITFG1, CELF1, SMURF1, EZH2, MKI67, ABL2, PMEPA1, SOS1, PCSK1N, PEMT, INPP4A, KRT18, ATP2C2, PARP14, MAPK8, SLX4IP, DDHD1, RNF216, ANKRD26, MINK1, RAD51C,
ENAH, TCF7L2, NUCKS1, GON4L, TRIM37, BCAS3, PLK2, GGA2, PCDH7, HSPD1, NRDC, PPP3CA, RAD9A, TRIP12, PPME1, COPA, GPALPP1, SUPT3H, KIF5B, GTF2E2, GNAQ, LMBR1, RAB11FIP3, CBL, HIVEP3,
GTF2I, ZC3H18, SDCCAG8, USP3, CFAP44, CDK12, GAS2L3, CACUL1, EIF4G1, ILF3, NT5C2, GTF2IRD1, CCDC14, GSTCD, SKA2, PIAS1, FAM149B1, UNC45A, MACF1, TJP1, GRB2, ANKRD12, SETX, ASH1L, TET2,
CADM1, RBM5, TRIM24, HLCS, ZWILCH, ARHGAP10, EXOC6B, DYNC1H1, BCL2, CDCA2, SAP30BP, DNM2, ADCY9, EFR3A, PRPF3, CHD6, DDOST, SLC38A10, KCNK6, MRTFB, DSCAM, PRDM4, RC3H2, USP9X, ATXN7L3B,
UBB, SPTBN1, RAP1A, VPS4A, CAMSAP2, ANKRD11, MYL6, PPP1R12B, CHD9, HNRNPR, KIF20B, BCAR3, MBD5, RBM4, KYNU, KIF3B, FKBP8, PITPNC1, ASAP2, CANX, TP53BP1, ERBIN, SYAP1, ARID4A, SSR4,
NR6A1, FAM222B, CD46, PA2G4, RTN4, PDE7A, CCT3, AFF4, GPHN, TRIP11, DNAJC1, EIF2S1, ACACA, PPP3CB, HMCN1, PLEKHA5, PREX1, PBX1, BDP1, DPY19L4, ZNF586, GOLGA4, LARP1, TSC22D1, SRGAP1,
MTA3, SAP130, MAPKAP1, DENND1B, LCOR, EXOC5, CREBBP, HDLBP, EIF2AK2, NCOR1, NUP62, BRIP1, PLOD2, CNOT6, SPNS1, KANK2, HSPA9, USP32, PIP4K2A, SOAT1, SSBP3, RTN4RL1, TBC1D22A, FLNA, MROH1,
RABGAP1, RANBP17, UBE4B, NCKAP1, MAST4, ADIPOR2, WDR45B, PRKDC, PEAK1, H3-3B, MDM4, TEX14, UBAC2, LARS1, NRBP1, ADARB1, ZKSCAN1, APEX1, SLC4A7, SGO2, CPT1A, LCLAT1, SRSF10, SET, TMTC2,
ERBB4, PKMYT1, ELOF1, ASCC3, UBE2Z, CEP350, PAN3, CENPF, KAT6B, HSPA4, ATP11C, LIN52, RPN1, ASPM, DDX6, CD2AP, TMEM209, LRIG1, WDR59, XPO1, MGAT5, RPTOR, CDC42BPA, CLASP1, PSME4,
NLN, RUFY1, UBR4, FBXL5, CPLANE1, TASOR2, ZNRF3, ST8SIA6, ASAP1, SIDT1, TMPO, TPR, IBTK, ZNF609, ATRX, SSR2, RANBP2, CSPP1, KRT19, MED13L, PLXNA4, PRPF40A, SCAI, LIN9, CBX5,
VAV2, ANP32B, RYBP, C2CD5, HNRNPK, EFL1, HIBADH, APPBP2, WNK1, SP100, NCOA3, HNRNPUL1, CUX1, MSI2, GPR107, PTBP1, ZRANB3, PTCD3, NECAB1, ALMS1, OLA1, CFDP1, NHSL1, MAD1L1, KATNBL1,
NSD2, RMND1, UBC, LMNB2, NFAT5, SMC1A, NR2C2, PSMD1, DAG1, MALRD1, PAPOLA, MICU1, SMG1, HSP90AA1, EPC1, GFRA1, EYA3, PDE6D, GEN1, RHPN2, STRBP
